K562 SRT3025 HCL 10UM 24H
Homo sapiens, Enrichr library Sciplex Drug Perturbation Signatures 2025

Set type: genes differentially expressed after treatment with a drug or compound
Resource: https://jaspar.elixir.no/

Up-regulated or higher (497):
AARS1, ABCA3, ABCC4, ABHD2, ABL1, ABRAXAS1, ACACA, ACAP2, ACIN1, ACSM3, ACSS2, ACTR2, ACYP2, ADD3, ADGRV1, ADH5, ADNP, AFG1L, AFG2A, AGAP1, AGO1, AGPAT3, AGPAT5, AHNAK, AIG1,
AKAP10, AKAP9, AKR7A2, ALDH16A1, ALDH1A2, AMFR, AMMECR1, APOE, ARHGAP12, ARHGAP24, ARID1A, ARL8A, ARRB1, ASCC1, ASCC3, ASXL1, ATF7IP2, ATP13A1, ATP6V0A1, ATPAF1, ATXN2, BABAM2, BAZ1A, BAZ1B, BAZ2B,
BBS4, BCAS3, BCKDHB, BCL2L13, BCOR, BDP1, BET1, BMP1, BMP2K, BPTF, BTBD1, BZW2, CD2AP, CD46, CD47, CD63, CHD1L, CHD8, CHMP6, CHSY1, CLCN3, CLIP1, CLNS1A, CLSTN1, CMC4,
CMPK1, CNKSR3, CNOT1, CNST, CNTN5, COL23A1, COMMD1, COMT, COPB1, COPE, COPS3, CORO1C, CPED1, CPQ, CR1L, CRADD, CRKL, CRTC3, CTCF, CTCFL, CTDSPL, CUX1, CYB5B, CYTH1, DCAF1,
DCAF6, DCAF7, DCAKD, DDIT3, DDX1, DENND1B, DENND4A, DGLUCY, DIP2B, DLGAP3, DNAH14, DNAJB14, DOCK2, DSCAM, EIF2AK2, EIF2B3, EIF3A, ELF2, ELOVL5, ELP2, ELP4, EPB41, EPHB4, EXOC6, EXOC6B,
EXOSC10, EXTL2, EZH1, FADS2, FAM117A, FBXL17, FBXL20, FBXO34, FBXO42, FDPS, FEZ2, FKBP5, FLOT2, FN1, FNIP1, FNIP2, FSCN1, FTL, GALNT10, GALNT5, GDA, GEN1, GET1, GIT2, GMEB1,
GNA12, GOLGA2, GOSR1, GSTCD, GTF2H3, H1-10, HBE1, HBG1, HECTD1, HERC1, HERC2, HERC4, HEXA, HIF1AN, HIVEP3, HLCS, HM13, HSDL2, HSPG2, IARS1, IBTK, IL12RB2, IMMP2L, IMMT, INTS6,
IP6K1, IREB2, IRF2BPL, JUP, KANSL1, KAT6B, KDM2B, KDM4B, KDM4C, KEAP1, KEL, KIAA0319L, KIF13A, KIF21A, KLHL15, KLHL8, KMT2C, KPNA6, KRCC1, LAMP1, LAPTM4B, LDHB, LDLR, LEPROT, LMBRD1,
LOC112694756, LPAR5, LPCAT2, LRBA, LRSAM1, LSM3, LY6E, MACO1, MACROH2A1, MAGED1, MAGT1, MAN1A1, MAP2K4, MAP2K7, MAP4K3, MAPK8, MARCHF3, MARF1, MBOAT2, MBOAT7, MBTD1, MCFD2, MEIOB, METTL15, MFSD12,
MFSD2B, MGA, MGME1, MGST2, MICU1, MICU2, MLLT10, MRTFB, MSH2, MSH3, MSMO1, MTHFD1, MUSK, MYO1D, MYO3B, MYO6, N4BP2, NALF1, NBAS, NCAPD2, NCKAP1, NCOA3, NDUFB5, NDUFS1, NEDD4,
NEMF, NFAT5, NFATC3, NIBAN1, NIPA1, NIPSNAP2, NLK, NOL11, NOP58, NSD2, NUCB2, NUCKS1, NUMA1, NUP160, NUP54, OAT, ORAI2, P2RX1, P4HB, PA2G4, PABPC1, PAN3, PARD3B, PCMT1, PCNP,
PDE8A, PDHX, PDLIM5, PDZD8, PEX6, PHIP, PHKB, PHTF1, PI4KA, PIK3C2A, PIK3CB, PIP4K2A, PJA2, PKN1, PLAGL1, PLD3, PMEPA1, PMM2, POLR2A, PPARD, PPIB, PPIG, PPIL2, PPP1R16B, PPP2R2D,
PPP6C, PRKCA, PRKCB, PRKD2, PRMT7, PRPF8, PRRC2B, PSMC3, PSMD1, PSMD14, PSMD4, PSME4, PTGER3, PTGES2, PTGES3, PTPN1, PTPN2, PTPRA, PTPRB, PUM1, QPRT, QSER1, QTMAN, R3HDM2, RAB2A,
RAB3GAP1, RAB5A, RAB6A, RABGAP1L, RBL1, RBM33, RCSD1, RFX3, RFX7, RHD, RHOC, RICTOR, RINT1, RMND1, RNASE12, RNF126, RNF149, RNF34, RNFT2, RPL27, RPL27A, RPL37A, RPL5, RPLP0, RPS5,
RPS6KC1, RSRC1, RSRP1, RTF2, RTN3, RUVBL2, SATB2, SBNO1, SCAI, SCAPER, SCD, SEPTIN6, SERF2, SERGEF, SERP1, SERPINB9, SF3A3, SFTPA2, SGMS1, SHCBP1, SHPRH, SIK2, SIN3A, SIPA1L1, SLC25A13,
SLC25A16, SLC25A17, SLC25A37, SLC2A13, SLC39A11, SLC43A3, SLCO2B1, SNAP29, SNRK, SNRNP70, SNX29, SNX6, SORT1, SPATS2, SPC24, SPG11, SPG7, SPIRE1, SPPL2A, SRPK2, SRSF4, SS18L2, ST3GAL2, ST3GAL3, ST7L,
ST8SIA6, STAT1, STAT5B, STEAP1B, STK24, STXBP5, SUMF1, SUSD1, SYNGAP1, TAB2, TAFA2, TARS2, TAX1BP1, TBC1D22A, TBL1XR1, TCF20, TET1, TFPI, THEM4, THRB, TIMP1, TM9SF2, TMC6, TMED2, TMEM108,
TMEM120B, TMEM123, TMEM135, TMEM154, TMEM164, TMEM165, TMEM192, TMOD1, TNFRSF1B, TNRC18, TOP2B, TOP3B, TOP6BL, TOR1AIP2, TPGS2, TRANK1, TRIM33, TRIP12, TRIP4, TSLIG1, TTC17, TTC9C, TUBD1, TUBGCP3, TXNIP,
U2SURP, UBAP2, UBE2D3, UBE2H, UBE2J2, UBE2M, UBR1, UBR2, UBR3, UBR4, UBXN2A, UHMK1, UPF2, UPF3A, UQCC1, USP33, USP49, UXT, VCL, VEZF1, VIM, VPS72, VWDE, WASF1, WDR82,
WIPF3, WNK4, XPO4, XPR1, YIF1B, YME1L1, YWHAQ, ZBTB20, ZBTB35, ZFYVE26, ZFYVE28, ZHX3, ZKSCAN5, ZNF124, ZNF207, ZNF280D, ZNF33A, ZNF609, ZNF638, ZNF644, ZNF83, ZNF846

Down-regulated or lower (500):
SH3GLB1 ZBTB38 KIAA1958 PKM ARHGAP18 SMG7 PRKX SEMA4B RNF157 DDX10 TMEM181 TPST2 SUMF2 WWOX HEATR1 CDR2 ZNF800 KHDRBS1 HSP90B1 BACH2 SLC6A4 ATP11A DNAJC8 RPS21 ABCF1
MECP2 SLK SMAP2 HUWE1 EPS15 ASCC2 GATAD2A SMC1A NUP210 G3BP1 OGA NLRP1 RPS29 CALR DYRK1A TUG1 POLR3A TXNRD1 NPEPPS RPL35 SCFD1 TXN2 RACK1 NR6A1 PTPN11
TNIK ZNF146 REST HSF1 NAA15 CUL1 COG7 TUT4 JAK1 NUP153 COASY STAT3 HSPA9 RPL23 TBC1D31 GON4L RHOBTB3 RC3H2 LARP1 CMIP RPS8 PCM1 TRMU CCT3 TAF1
PPM1G EP400 LBR MAP4 SRPK1 SEC31A ETFA ADAMTS14 PPFIA1 ARL15 QKI EIF4G1 METTL16 PRPF40A RNGTT ZDHHC20 GAPVD1 PDE3B WDR26 RPL12 MCCC2 LUZP1 GPBP1L1 VPS13B SMIM44
MSI2 GAPDH CARD11 WDR45 PSPC1 PEAK1 LSM14A DIAPH3 PPME1 KPNB1 ZMYND8 IQGAP1 CCDC137 ZRANB3 ANP32B EEF1D SSBP3 MAPK1 DNAJC11 RPL29 ARHGAP11B ZC3H18 SOD2 SPNS1 ADARB1
GEMIN5 PICALM SIK3 TAF4B MTDH CTDSPL2 HMBOX1 PFN1 OS9 SSBP2 REV3L IPO9 RERE ANKRD11 TRIM24 FOXP1 VARS1 FNBP1 CD44 SLC39A10 BCR AK1 CSNK2A2 GRB10 KRT18
WDR33 DNAJC21 NFXL1 UBE3C DCUN1D4 KCNQ5 GLYR1 NUP93 NUMB TNPO3 MCU HSPB1 WTAP CDCA2 WRN EPB41L2 RABL6 AP3B1 WWC2 PRKCSH DPP9 XRCC5 UBE2K TRAP1 KHDC1
SMAD3 ABI1 DDX56 LIMD1 NUDC PUS7 TTC7B SNX9 ECPAS HDGF IGF2R DENND1A TPX2 CSE1L SENP6 FRS2 RANBP2 RNF111 FANCI MDM2 SOX6 DLG1 ATP2A2 JMJD1C PHF3
TFCP2 CCNF SAMSN1 ZNF292 UBA2 SQSTM1 RPLP1 ATP7A BUB1 BLZF1 ASH2L ARL6IP6 GPHN GOLIM4 DEAF1 PHTF2 DHX29 CDKAL1 RPL11 RELN PSMA1 TRAPPC8 XRCC6 KDM5B FBXW7
MAP3K20 DPP8 FKBP15 ZNF804A RPL7 CAPZA2 CLINT1 MCM10 IGF2BP3 MTMR12 RAD54L PARPBP CEP295 EYA3 MKNK2 MMS22L OSBPL9 POM121C ARID1B MAPK6 ATL2 TULP4 PARG MGAT5 RRAS2
VPS35 KLHDC10 RPL15 IGF2BP2 TPR GNAI3 NR3C1 SLC25A21 ATP5MJ AP2B1 HDLBP ZNF496 RBM15 USP15 XPO5 ZFAND3 ANKIB1 SLC31A1 ELAPOR2 RNASE3 HOMER1 PDE4D GOLGB1 MTOR USP7
BRD4 LRRC61 LPCAT3 MYSM1 FLNB ACTN4 RALY MARK3 SRRM2 PLEKHB2 DHX15 PELI1 SRSF7 SPRED2 FLNA JARID2 PSMB2 CD58 DNAJC1 YES1 OSBPL3 AHDC1 UBAC1 PARK7 CARD8
PRRC2C FBXO17 KHDC4 AFDN NCOR1 MED13L FAM13B USP34 POTEF GSPT1 ANK1 TLK1 FNDC3B RTN4 NRF1 SCARB1 UBN1 IGF2BP1 NPM1 CAMKK2 PSMA5 KIF4A MKI67 TAOK3 POM121
PTBP2 MAML2 MND1 SRBD1 RANBP1 PHF20 NCAM2 SEC13 ARID2 CLASP1 SPTBN2 ACBD3 HNRNPU FBXO28 RBMX MNAT1 ANGPT1 USP6NL CEP350 HIP1 KAZN HADHA CATSPER2 GATAD1 ATAD5
HBG2 MSN LIN9 MAP4K4 CASP8AP2 CENPP DHX9 LSG1 MRTFA WDR43 ARHGEF12 CEP57 GNGT1 ILF3 KNL1 EVI5 PIF1 BCL2L1 ACSL4 GRB2 CBL SKAP2 ATP1B3 PDXK FAF2
TFRC SFPQ FOXK2 HSPA4 OSBPL6 MED12 PDIA6 HDAC8 SUGCT RPN2 KSR1 SETD5 MITF GART MACF1 KMT2A RB1CC1 LMNA PRP4K ANKS6 CBFB VIRMA FAM168A FCHSD2 ZNF721
EGLN3 HOXB3 RPS7 PIEZO1 CBX5 SBF2 CRPPA TNPO1 RABGAP1 CEP135 SYNCRIP PTPRC XIAP SLC35D4 STAT5A PTTG1IP FAM171A1 SLC4A2 RPS18 KIF2A LRIF1 MDN1 RRP7A PUM2 R3HDM1
DARS1 PSMB7 IPO7 RPL18 NUP214 ATG7 HS2ST1 HSP90AA1 TMOD3 RAB27A SLF2 RPL13A RNF19A FANCA SEMA3A UBE4A GLB1 SLTM WASL PRKDC TNPO2 FGF13 VCP SUCLG2 NR1H2
ELOVL6 CTPS1 PPP2R5E CENPE CALU STIM1 SEC22C NMU MAPKAP1 RYBP RPS11 TAF1D SLC25A42 SF3A2 ARHGAP6 ENO1 KIF11 COA1 DFFA PPP4R3A GULP1 ZSCAN5A NAP1L4 MYO19 CYB5R4
ATP2C1 CLASP2 CUL3 MAN2A1 RPS14 DENND4C RAB1A FBXL13 INTS9 RPLP2 SUPT3H REPS1 COPA CTSC DIDO1 ASPH AHCYL1 MRPL13 ADAM17 PPM1F PCNX4 DIAPH1 ASAP1 UBE2D2 LYPLA1
